Gene list: Pimitespib_NCI-H2030
Species: Homo sapiens
Database: Harmonizome dataset Tahoe Therapeutics Tahoe 100M Perturbation Atlas
Description: Pimitespib perturbation in NCI-H2030 cell line (Tahoe Therapeutics)
Set type: drug perturbation
Association: gene-drug perturbation associations by differential expression of gene following drug perturbation
Measurement: gene expression by RNA-seq

Increased expression (100):
TXNRD1, HSP90AA1, VIM, HSP90AB1, CYP1B1, PM20D1, GRAMD1B, HDAC9, RPS4Y1, TFPI2, RAD21, MKLN1, NRG1, KYNU, NTN4, S100A6, KIF5B, LDHA, GAPDH, NQO1, EIF1, RPL7, SVIL, COXFA4L3, PAWR,
HNRNPU, ERBIN, CXCL8, CTSL, PPP2R2A, TPM3, PABPC1, MTHFD2L, FGB, RPLP0, TPD52, SIK3, APP, ASTN2, TOP2A, SFTPA2, AP2B1, XRCC5, ENO1, SLC7A11, ANKRD28, EEF1G, SRGN, USP3, ASPH,
MKI67, RSL1D1, SSB, RHOA, WDR43, SCD, MAP3K20, PSMA7, FTL, TMEM123, BNIP3L, HSPD1, ECT2, ACTR2, LANCL1, KTN1, UBC, YBX3, TBL1XR1, ARID2, PPP2R5E, YWHAZ, FGG, TCF12, GULP1,
DDX24, PRKDC, S100A10, LAMB1, FOS, EEF2, NNMT, DNAJC5, NPM1, HNRNPR, YME1L1, INO80, CHN1, ACACA, TNPO1, GPBP1, SF3B2, YBX1, RPL23, HIF1A, KCNQ5, NOLC1, CLU, GNAI1, TAX1BP1

Decreased expression (100):
- PDE4D (phosphodiesterase 4D)
- MT2A (metallothionein 2A)
- SAMD4A (sterile alpha motif domain containing 4A)
- THSD4 (thrombospondin type 1 domain containing 4)
- ACTG1 (actin gamma 1)
- FNDC3B (fibronectin type III domain containing 3B)
- POTEF (POTE ankyrin domain family member F)
- TMSB10 (thymosin beta 10)
- MCL1 (MCL1 apoptosis regulator, BCL2 family member)
- SHANK2 (SH3 and multiple ankyrin repeat domains 2)
- DOCK4 (dedicator of cytokinesis 4)
- EGR1 (early growth response 1)
- PITPNC1 (phosphatidylinositol transfer protein cytoplasmic 1)
- CMIP (c-Maf inducing protein)
- DYNC1H1 (dynein cytoplasmic 1 heavy chain 1)
- FMNL2 (formin like 2)
- ERO1A (endoplasmic reticulum oxidoreductase 1 alpha)
- NFAT5 (nuclear factor of activated T cells 5)
- FLNB (filamin B)
- SMOC1 (SPARC related modular calcium binding 1)
- ARHGAP26 (Rho GTPase activating protein 26)
- KCNMA1 (potassium calcium-activated channel subfamily M alpha 1)
- AGAP1 (ArfGAP with GTPase domain, ankyrin repeat and PH domain 1)
- IMMP2L (inner mitochondrial membrane peptidase subunit 2)
- EXT1 (exostosin glycosyltransferase 1)
- P4HB (prolyl 4-hydroxylase subunit beta)
- IGFBP3 (insulin like growth factor binding protein 3)
- ELL2 (elongation factor for RNA polymerase II 2)
- ACTN1 (actinin alpha 1)
- EGFR (epidermal growth factor receptor)
- PYGL (glycogen phosphorylase L)
- POLR2A (RNA polymerase II subunit A)
- NDRG1 (N-myc downstream regulated 1)
- RPS29 (ribosomal protein S29)
- ZSWIM6 (zinc finger SWIM-type containing 6)
- EPAS1 (endothelial PAS domain protein 1)
- MAML3 (mastermind like transcriptional coactivator 3)
- HNRNPH1 (heterogeneous nuclear ribonucleoprotein H1)
- FLNA (filamin A)
- BASP1 (brain abundant membrane attached signal protein 1)
- RPL36 (ribosomal protein L36)
- MYO1E (myosin IE)
- ATXN1 (ataxin 1)
- NHS (NHS actin remodeling regulator)
- TPM1 (tropomyosin 1)
- ASAP2 (ArfGAP with SH3 domain, ankyrin repeat and PH domain 2)
- PLOD2 (procollagen-lysine,2-oxoglutarate 5-dioxygenase 2)
- GPRC5A (G protein-coupled receptor class C group 5 member A)
- PRKCE (protein kinase C epsilon)
- TRIO (trio Rho guanine nucleotide exchange factor)
- PHLDB2 (pleckstrin homology like domain family B member 2)
- GLS2 (glutaminase 2)
- CTBP2 (C-terminal binding protein 2)
- DST (dystonin)
- TM4SF1 (transmembrane 4 L six family member 1)
- GRB10 (growth factor receptor bound protein 10)
- NLK (nemo like kinase)
- SMAD3 (SMAD family member 3)
- SEL1L (SEL1L adaptor subunit of SYVN1 ubiquitin ligase)
- RAD51B (RAD51 paralog B)
- BRD2 (bromodomain containing 2)
- SLC35F3 (solute carrier family 35 member F3)
- GALNT2 (polypeptide N-acetylgalactosaminyltransferase 2)
- LAMC2 (laminin subunit gamma 2)
- GLIS3 (GLIS family zinc finger 3)
- ROBO2 (roundabout guidance receptor 2)
- PPFIBP1 (PPFIB scaffold protein 1)
- TASOR2 (transcription activation suppressor family member 2)
- IGF2 (insulin like growth factor 2)
- COPA (coat protein complex I subunit alpha)
- GNAS (GNAS complex locus)
- COTL1 (coactosin like F-actin binding protein 1)
- CFDP1 (chromatin remodeling protein CFDP1)
- PFKP (phosphofructokinase, platelet)
- TANC2 (tetratricopeptide repeat, ankyrin repeat and coiled-coil containing 2)
- ERRFI1 (ERBB receptor feedback inhibitor 1)
- NF1 (neurofibromin 1)
- NEDD4L (NEDD4 like E3 ubiquitin protein ligase)
- PTPRM (protein tyrosine phosphatase receptor type M)
- INTS6 (integrator complex subunit 6)
- CAMK1D (calcium/calmodulin dependent protein kinase ID)
- LOXL2 (lysyl oxidase like 2)
- SPOCK1 (SPARC (osteonectin), cwcv and kazal like domains proteoglycan 1)
- NEGR1 (neuronal growth regulator 1)
- ABL2 (ABL proto-oncogene 2, non-receptor tyrosine kinase)
- PPP6R3 (protein phosphatase 6 regulatory subunit 3)
- ATP2A2 (ATPase sarcoplasmic/endoplasmic reticulum Ca2+ transporting 2)
- PDE8A (phosphodiesterase 8A)
- VMP1 (vacuole membrane protein 1)
- PMM2 (phosphomannomutase 2)
- NUFIP2 (nuclear FMR1 interacting protein 2)
- ARHGEF28 (Rho guanine nucleotide exchange factor 28)
- CCNYL1 (cyclin Y like 1)
- DHRSX (dehydrogenase/reductase X-linked)
- ARHGAP12 (Rho GTPase activating protein 12)
- FTH1 (ferritin heavy chain 1)
- NPAS2 (neuronal PAS domain protein 2)
- FBXO11 (F-box protein 11)
- CYTH1 (cytohesin 1)
- CBFB (core-binding factor subunit beta)
